Gene list: LJP007 PC3 24H-BIX-02189-10
Species: Homo sapiens
Database: Enrichr library LINCS L1000 Chem Pert
Set type: genes differentially expressed after treatment with a drug or compound
Resource: https://clue.io/

Up-regulated or higher (47):
- ACSL5 (acyl-CoA synthetase long chain family member 5)
- BANK1 (B cell scaffold protein with ankyrin repeats 1)
- BMP4 (bone morphogenetic protein 4)
- CCL19 (C-C motif chemokine ligand 19)
- CDH11 (cadherin 11)
- CLDN18 (claudin 18)
- CLU (clusterin)
- CPA3 (carboxypeptidase A3)
- CST7 (cystatin F)
- DNAJC12 (DnaJ heat shock protein family (Hsp40) member C12)
- EAPP (E2F associated phosphoprotein)
- EFNB2 (ephrin B2)
- ENPP2 (ectonucleotide pyrophosphatase/phosphodiesterase 2)
- GPX2 (glutathione peroxidase 2)
- GSTZ1 (glutathione S-transferase zeta 1)
- HMGCS2 (3-hydroxy-3-methylglutaryl-CoA synthase 2)
- HNMT (histamine N-methyltransferase)
- IGFBP7 (insulin like growth factor binding protein 7)
- KLF5 (KLF transcription factor 5)
- LEPR (leptin receptor)
- LGR5 (leucine rich repeat containing G protein-coupled receptor 5)
- LRIG1 (leucine rich repeats and immunoglobulin like domains 1)
- LY75 (lymphocyte antigen 75)
- MAPK13 (mitogen-activated protein kinase 13)
- MCUR1 (mitochondrial calcium uniporter regulator 1)
- NEBL (nebulette)
- NPR3 (natriuretic peptide receptor 3)
- OSBPL1A (oxysterol binding protein like 1A)
- PGC (progastricsin)
- PLPP3 (phospholipid phosphatase 3)
- RAB25 (RAB25, member RAS oncogene family)
- S100P (S100 calcium binding protein P)
- SEL1L3 (SEL1L family member 3)
- SELENBP1 (selenium binding protein 1)
- SELENOP (selenoprotein P)
- SERPINA1 (serpin family A member 1)
- SFTPB (surfactant protein B)
- SFTPC (surfactant protein C)
- SH3YL1 (SH3 and SYLF domain containing 1)
- SOCS2 (suppressor of cytokine signaling 2)
- SOX9 (SRY-box transcription factor 9)
- SPINT2 (serine peptidase inhibitor, Kunitz type 2)
- TCN1 (transcobalamin 1)
- TNC (tenascin C)
- TP53 (tumor protein p53)
- TSPAN8 (tetraspanin 8)
- TXNIP (thioredoxin interacting protein)

Down-regulated or lower (35):
CAB39, ZEB1, ELOVL5, ATF3, NSG1, NBL1, IGFBP3, IGFBP5, ZIC1, EMP3, PLIN2, CELF2, ARHGAP29, PEG10, CRELD2, ELOVL2, COL15A1, NID2, RGS20, PAN2, FZD7, DNMT3A, RGS1, THBS1, AKAP12,
ACKR3, OLFM1, H1-2, FXYD5, TUBB6, CAV1, SNAP25, LDHB, SERPINB2, CA12
